# Mylk knockdown mouse GSE14525 sample 1887

Organism: Mus musculus
Source: Enrichr library Gene Perturbations from GEO
Set type: genes differentially expressed after knockdown, knockout, mutation or overexpression of the named gene
Resource: http://www.ncbi.nlm.nih.gov/geo/

Up-regulated or higher (252):
Fank1, Klhdc1, Jchain, Sytl2, 9430081I23Rik, Milr1, Mir17hg, Svep1, Atp6v1c2, Pgm5, A230058F20Rik, Tafa1, Cd163, B230117O15Rik, Rgs2, Fabp4, Heph, Mboat2, Tfpi2, Rbm3, Ucp1, F630007L15Rik, H2-Aa, Rbm46, B130055M24Rik,
Tdp1, B230213L16Rik, Zfp874b, Cltrn, Fhod3, Gm3373, Nadsyn1, Nppa, Clec4a2, G0s2, LOC100504898, Gprc6a, 8430426J06Rik, Rad1, Slamf9, Sycp3, Chst8, Adig, Adamts15, Apbb3, Lum, Adh7, Bhlhe22, AA407881, Dynlt2b,
Nrn1, Homez, BB182297, 2900093K20Rik, Hepacam2, Kap, Ccl8, H2-Eb1, Polr1b, Ms4a4d, Nuak1, Zc3hav1l, Gm3893, LOC100505062, Ntf3, Mgl2, Gata5, Gm2192, Snord47, Igkv6-23, Cd209a, Zswim3, LOC100505161, Cd300lg, Snai2,
Phex, Ciita, Gria3, Aasdh, Map10, H2-Ab1, Gdf15, Slc5a8, Cpt1b, Cidea, Marco, Scart1, L3hypdh, Cthrc1, Dleu2, Tmem18, P2ry14, Cd209b, Sfn, GM19491, Bex1, Klrb1b, Pfkfb1, Mfap4, C1qtnf3,
Cidec, 2900002J02Rik, Syde2, Zc3h8, Fbxo30, Elovl6, Pot1b, Sgcd, Ehhadh, Csf2, Trim63, 2700079J08Rik, Sema6b, Pde4d, Ear1, Ajuba, Spink5, Cd1d1, Zfp647, Ppp1r3c, Dctpp1, Ear3, Apol7c, Tent5b, Xlr3b,
Ear12, Hrc, Arvcf, Gm2897, Tnfsf13os, Myom2, Id2, AI314604, Tnnt1, Glycam1, Strip2, Zfp429, Tmem254, Ighg, Akr1c18, D12Ertd123e, Adm, Lrat, Fabp1, Tceanc, Ccn3, Gm4415, Timd4, Slc22a3, Atp13a4,
Omd, Dgat2, Slc36a2, Spata31f1b, Cdc6, Hlf, D130043K22Rik, 2810047C21Rik1, Ear2, B4galt7, Medag, B3galnt1, G530011O06Rik, Kyat3, Vegfd, AI462521, Nrros, Cyp2j9, Rbp7, Glb1l3, Iigp1, Gm3912, Ptgfr, Nudt21, Cox8b,
Esm1, Pln, Zfp69, H2-Oa, Cxcr6, Igkv8-30, Ces1g, D830026I12Rik, H2-DMb2, Hbb-b1, Zfp455, Tdo2, Gm5859, Cyp1a1, Upp1, Prdm1, Gatb, Grem2, Gbp3, Gpsm1, AV099323, Rnase6, Sox11, Scrg1, Csrp3,
LOC433053, Zfp994, Gm36723, Zfp658, Gm6146, Alas2, Aif1, Aldob, Mex3b, Lekr1, Ficd, Clec16a, Krt15, Ccn5, Gm12264, Sh3yl1, Nudt10, Neil1, Lmod2, Mlip, D5Ertd505e, Pah, 4933411B09Rik, Igha, Mmp3,
Fgfbp3, Pck1, Hba-a2, Qpct, Plekha6, Clec10a, Myoz2, Zfp472, Slc27a2, Zfp119a, Ccl17, Rbm20, 1110003F02Rik, 5031426D15Rik, Ackr4, Entpd4, 2900064B18Rik, Aspn, Clec4n, Tasor, Chrdl1, Ighg2b, H2-DMa, Plac9, Adrb3,
Smim5, Itgb8

Down-regulated or lower (348):
2410004I01Rik, 2810040C05Rik, 2810433D01Rik, 2810455B08Rik, 2900097C17RIK, 4833412C15Rik, 4833428M15Rik, 4833444G19Rik, 5033430J17RIK, 5430404G13Rik, 5730416O20RIK, 5830407E08Rik, 5830453J16Rik, 6030422H21Rik, 9230110K08Rik, 9230114K14Rik, 9530036O11Rik, 9530053H05Rik, A330076H08Rik, A4galt, A530030E21Rik, A630001G21Rik, A630035D09Rik, A730046G19Rik, AB124611,
Abhd10, Adam8, Adamts20, Adamts8, Adamtsl5, Adgre4, Adrb2, AI195381, AI447881, AI661384, Aldh1a2, Alox12, Alyref2, Areg, Arhgap31, Arhgdib, Arid5a, Asb14, Atf3, Atp11a, AU021760, AW107722, Azgp1, B3gnt3, Bank1,
Basp1, Batf, BC005685, BC048546, Bpnt1, Btg2, C230085N15Rik, C78760, C80889, Calcrl, Camk2b, Cbl, Ccl5, Ccr1, Ccr7, Cd177, Cd19, Cd200, Cd300lb, Cd300ld, Cd3g, Cd59a, Cd69, Cd79a, Cd79b,
Cdkn1a, Cep78, Cert1, Cfap46, Chac1, Chia1, Cirbp, Ckmt1, Clcn4, Clec11a, Clec1b, Clec3b, Clec4d, Clec4e, Cmah, Col1a1, Coxfa4l3, Cpeb4, Creb3l1, Crybg2, Csf3r, Ctse, Cxcr2, Cxcr5, Cyfip2,
D1Ertd564e, Ddit4, Decr2, Dedd2, Def6, Cr2, Diaph3, Dlc1, Dnajb1, Dubr, Dyrk1a, E030016H06Rik, E030047P09Rik, E230012J19Rik, Eda2r, Egr1, Egr2, Emilin2, Entrep1, Erg, Etv5, F5, Fam177a, Fam78a, Fam81a,
Fbxl8, Fcer2a, Fcmr, Fgg, Fgr, Fos, Fosb, Fyb1, G6pc3, Gadd45g, Gan, Ggact, Gm10700, Gm11783, Gm14290, GM19729, Gm19935, GM20034, Gm20735, Gm2223, Gm32819, Gm3579, Gp1bb, Gp5, Gp9,
Gpc3, Gpr171, Gpr174, Gpr18, Gse1, Gsr, Gzmb, H2-Q10, H2ac19, H4c3, Hacd4, Hipk1, Hipk3, Hpcal4, Hpse, Hspa1a, Hspa1b, Hspb1, Hsph1, Ier2, Ifi209, Ifi27l2a, Ifitm6, Igfbp5, Iglc2,
Iglc3, Igsf6, Il17ra, Il18rap, Il1b, IL1F9, Il1r2, Il2rb, Iqcg, Itga2b, Itgam, Itgb6, Itih5, Jun, Junb, Kcnb1, Kcnh1, Mpp1, Klhl42, Klra17, Klra3, Klra7, Klra8, Klrk1, Lamc1,
Lilrb4a, LOC432459, LOC624295, LOC74457, Lrrn4, Lrg1, Lrrc31, Ltb, Ly6d, Map2k6, Max, Mbnl1, Mctp2, Mdh1b, Megf11, Mid1, Mirt1, Mmp2, Mmp8, Mmp9, Mrgpra2a, Ms4a1, Ms4a4c, Msln, Mt2,
Muc16, Mxd1, Myh7, Mylk, Nap1l3, Nes, Neurl3, Nfe2, Nfe2l2, Nfil3, Ngp, Nhsl2, Nkd2, Nkg7, Nr4a1, Nxph3, Olfml2a, Paip1, Pfn1, Pgam2, Pglyrp1, Phf12, Pih1d2, Pla2g7, Plcxd2,
Plek, Plk3, Pou2af1, Ppbp, Ppp1r10, Prkag3, Prkci, Prss22, Cap1, Psmb2, Pstpip1, Ptar1, Pgf, Ptgs2, Rab4a, Ramp3, Rarb, Rasd1, Rassf9, Reg3g, Rgs18, Ripor2, Zfp36, Rnf38, Rrm2,
Rsad2, Rspo1, Rtp3, S100a8, S100a9, Sdc4, Sell, Serpina3g, Sfrp1, Sfrp2, Sgpl1, Siah2, Slc18a2, Slc23a2, Slc26a4, Slc28a2, Slc2a3, Slc35a5, Slc38a4, Slc6a4, Slc6a9, Slfn1, Slfn4, Slpi, Slurp1,
Snord104, Sntb2, Snx29, Sp3, Spata13, Spc24, Spib, Spin2c, Sptssb, Spx, St3gal4, St8sia2, Stap1, Stat4, Steep1, Stfa2l1, Stk26, Syk, Tapbp, Tbc1d10c, Tcf23, Polk, Thbs1, Timp1, Tlr1,
Tlr13, Tmem117, Tmem181a, Tmem40, Tnfrsf12a, Tnfrsf13c, Tnfsf9, Treml4, Trim30d, Trim8, Tuba8, Tubb1, Ugcg, Upk1b, Upk3b, Utrn, Wdfy1, Wdr19, Wfdc21, Xiap, Zfa-ps, Zfp354a, Zswim4

Study: GSE14525
